Organism: Homo sapiens
Source: Enrichr library LINCS L1000 Chem Pert
Set type: genes differentially expressed after treatment with a drug or compound
Resource: https://clue.io/

Up-regulated or higher (60):
ADIRF, ARF6, ARHGEF10, CASP2, CAV1, CCN1, CDC25A, CDC42EP3, CDKN1A, CDV3, CLTB, COCH, CRY1, CYBB, DDAH1, DDB2, DYRK3, F3, FAM107A, FHL2, FOSL1, GAB2, GADD45A, GAS6, GJA1,
H1-2, H2AC6, H2BC12, H2BC12L, H2BC5, H2BC6, H2BC7, H2BC9, HMOX1, HNRNPH1, KCTD12, KIF5C, KLF4, LEFTY1, LHFPL6, MAFB, OXSR1, PAWR, PBX3, PCP4, PER2, PID1, RGS2, RRAS2, SESN1,
SLC30A1, SLC43A3, SYBU, TCF4, TFF3, TPM1, USP7, VDAC1, ZMAT3, ZW10

Down-regulated or lower (90):
VCAN PDGFRA GNG11 CDK1 CADM1 CA12 SNX10 KLK6 CEMIP2 RPS6KA1 ETV1 SKAP2 SLC11A2 CXCL5 PLIN2 TM4SF1 TFPI2 SVIL DUSP4 TPD52L1 PSD3 RBM47 LAPTM4B APP COL9A3
FZD7 CYP1B1 DYNLT3 CPB1 NRP1 THBS2 HEY1 CD74 SFRP1 ALDH1A3 WIPF1 SMARCA1 ATP1B1 RPN2 TBX3 HOXA5 TUBA1A GNAS CD58 PLAT ZCCHC24 LAMB1 LXN MDFIC OAT
FGG POSTN CXCL8 DHRS3 COL6A1 IGSF3 VGLL4 PGM1 SMAGP LAMA4 SORL1 TOP2A NES FKBP10 TFAP2C LGALS3BP GLRX B4GALT5 CDH19 CDC42 BNIP3 ATXN1 C3 TIAM1 AHR
SERPINA3 HNMT HSPA1A UBE2C SLC5A3 MLLT11 AKR1C3 HMGA2 SEZ6L2 CTSC SMYD3 S100A7 WWTR1 MGP ERBB3

Gene set: LJP009 A375 24H-CC-401-10
